MAPK12 knockdown 96h PC3
Homo sapiens, Enrichr library L1000 Kinase and GPCR Perturbations

Set type: genes differentially expressed after knockdown, knockout, mutation or overexpression of the named gene
Resource: https://clue.io/

Up-regulated or higher (300):
PGM5, ZNF337, EXOSC2, MAML3, CYBC1, PBX2, ATP5PO, ARSA, DCAF4, ABLIM1, RPA4, NOP16, ME2, MFSD6, LRRN2, GNB5, STOML1, RARG, ANKRD6, NEK1, NSD1, DOCK6, ZNF133, LDB1, DLX4,
VPS39, HLA-DRB1, PSG11, ADI1, ARL8B, SHC3, ZMYM3, MAPK8, CHRNA10, MEAK7, CEP250, PXMP2, CELF1, IL36RN, PRKAG2, GPR12, RSRP1, LOC441204, RBM42, MRPL9, ZNF460, ANGEL1, SMIM8, PNLIPRP1, OTOR,
WRNIP1, G6PC2, FLJ11710, SNRK, MPZL2, CCDC92, AZIN1, SMOX, TRPC2, SDHA, NRXN1, NUP88, PHLDB1, SNX27, SFTPC, ADCY1, FKBP14, SPG21, ZXDB, HADH, SAMM50, NEK11, SMNDC1, PLA2G1B, DAXX,
XRCC1, PRKCQ, MEGF8, PTCH2, KCNG1, IL15RA, THAP11, CYP19A1, GJB5, PLA2G2E, COL5A3, EXOC7, SMG7, FUZ, GABRB2, PLCE1, RAB3GAP1, DRP2, ZSCAN12, NPY5R, EPM2A, CDC42BPA, PPP2R2D, SIN3B, TAOK3,
KDM6B, PRSS1, LOC100272228, SEMA6D, FOXN3-AS2, ZNRF4, ST6GALNAC2, LMBRD1, TMEM39B, EML3, HECW1, BTN3A1, COL4A3, ADRA2A, MARCHF5, RYR2, EPS15L1, ACTA2, CARS2, ETFB, B3GALT2, PHGDH, DOCK9, TMEM186, DAPK2,
TAP2, MAP2K5, GNL3LP1, USP22, CDH7, SLC2A6, MRPL46, SLCO1A2, CFDP1, RCVRN, MAP2K7, ZNF362, TRAF3IP2, SRCAP, SAC3D1, TAB1, MKI67, CENPB, KIR3DL3, ZFP36, LOC100507009, LRP1B, PUM1, TUBG2, PPP1CB,
MAP3K11, REPS2, NCOA3, MTRF1L, PPARD, NF1, PPP1R11, AMPD3, SSPN, DYM, TSEN34, PCDHGA8, SLC34A1, KDM5A, NUDT7, ZBED4, TBX6, SMG6, ZNF550, HAPLN2, EEF1AKMT3, NOTCH4, NHP2, TCF25, LOC100507164,
NDUFS2, MSL3, DCAF8, FBXO22, ADAM22, WASHC5, PKN2, CTDSPL, DNAH6, CDKN2A, CYP11B2, ZSWIM1, ZIC4, FGF21, GNG4, PGS1, LOC100130331, NDST4, MGC2752, GSK3B, CGGBP1, BNC1, PRAF2, COLEC10, GP6,
ZNF236, PDGFA, LIPA, MUC7, SH3GL2, PDGFRA, DDX21, SLC16A7, ZC2HC1A, ELSPBP1, ZNF345, DRC11, CHMP2A, GUCY1A2, SDK2, GPR4, MGAT5, OR7C1, ZNF248, FMO1, OVOL2, SEC14L5, FAM131B, KANSL3, C6orf47,
SUZ12P1, CTC1, SPTBN5, LRRK1, CNKSR1, PLPP2, SLC1A7, AATF, NDUFAF5, SERPINI2, RASGRP2, DENND6B, LOC647070, PRKAR1B, IGKV1D-8, EPB41L5, EFR3B, PPP5C, SH3PXD2A, MGC2889, RBM3, CCDC9, AAK1, DBT, PEX5L,
IGKV1-5, RBFA, HLA-DQB1, SND1-IT1, PHF21A, CFAP74, SLC9A8, RREB1, PITPNM1, ACSBG2, C6orf15, WNT16, MYOZ1, IER3, SH3BP5, CEACAM4, TMEM151B, EEF1D, EPB41L1, MCCC1, FAM106A, TSPYL2, RAP1GAP, TRADD, DLX6,
ZNF3, FCER2, TLE2, GNAO1, TCP10L, BAG4, PRRG3, EHD2, TRIB1, PRMT2IP, RGS20, ATXN2L, PRPF19, HYMAI, DCTN1, TBX5, KLF3, PTK2B, ATRX, ACSBG1, RPL18, ACKR5, LOC202181, DDX41, MCM4

Down-regulated or lower (300):
AANAT, ABCB1, ABCC8, ACTL7B, ADAM10, ADAM20, ADGRB1, ADPGK, ADPRH, ADRA1D, AFDN, AGAP2, AKAP7, AMHR2, ANGEL2, AP3B1, AP4S1, APOBEC3F, ARHGAP1, ARID3A, ARPIN, ARPP19, ASB13, ASPM, AURKA,
BAD, BIN1, BIN3, BLMH, BLTP3B, BLVRA, BTBD1, C9, CACNA1E, CADPS, CALM2, CAMKV, CAPZB, CCDC70, CCDC82, CCNB2, CDC42, CDC45, CDK1, CDK5RAP1, CDKN2A-AS1, CDX4, CENPF, CHAF1A, CHKA,
CHST10, CHST11, CKAP2, CNTLN, COPB2, COXFA4L2, CPA2, CPEB3, CREB3L1, CRIM1, CRYZL1, CSTPP1, CT55, CTRB2, CUL1, CXCR6, CYP3A5, DALRD3, DGCR5, DGKB, DGKZ, DNASE1, DONSON, DPP3, DR1,
DRD3, EGR4, EIF2B1, ELAVL1, ELL, ENOPH1, ENY2, EPS15, ERI3, EXOC6B, EXOG, F2RL3, FGF8, FIP1L1, FNDC3A, FOXC2, GARRE1, GBP2, GBX2, GDF15, GHSR, GINS4, GJA3, GLCE, GLE1,
GMIP, GNAT1, GNPAT, GNPDA1, GOSR2, GPC5, GPN3, GPR6, GRIN2D, GRK1, GRM1, GSG1, GUCA1A, GZMA, H1-1, HAUS3, HGFAC, HGH1, HIF3A, IARS2, IDH3G, ITPK1, JPH2, KCNK7, KIF2C,
KIFC3, KLK13, KLK15, LAP3, LARP4, LASP1, LBR, LDHB, LHX5, LILRB5, LIM2, LIMD2, LINC00652, LLPH, LOC100129361, LOC100507284, LOC440792, LRP2, LRRFIP2, LUZP1, LYPLA2P1, MAGEB3, MAGEC1, MAN1A2, MATN1,
MATN4, MATR3, MBD4, MED20, MED27, MED8, METTL2B, MIF, MLXIPL, MPHOSPH9, MRPS16, MTMR9, MTNAP1, MTOR, MTRF1, MYBL2, MYH13, MYL7, NBR2, NCBP2, NECTIN1, NEK4, NEUROG2, NOP14-AS1, NPFF,
NSD2, NSL1, NTN3, NXF1, OGG1, OLFM4, OXA1L, PARP1, PARP2, PAXBP1, PCDHB13, PCDHB8, PCYT2, PDCD5, PDIA2, PFN1, PGAM2, PHAF1, PHKA2, PIMREG, PLD2, PLP1, POFUT1, POFUT2, POLDIP3,
POLR2L, POLR3F, PPIA, PPIL2, PPM1G, PPP2R3C, PPP2R5A, PPP3CA, PPY2P, PRDX6, PRPF31, PRRC2B, PRSS22, PRSS50, PSKH1, PSMD1, PSMD3, PUF60, PWP1, RAB5IF, RAD51, RAE1, RAPGEF1, RBBP9, RCAN3,
RDH5, RER1, RFC2, RGS9, RMDN3, ROBO3, RPL13A, RPL24, RPL32, RPLP0, RPS13, RPS15A, RPS18, RPS24, RPS6, RPS6KC1, RRM1, RTEL1, RTN4, RXRG, SCARB2, SCLY, SEC23A, SELENOT, SLC19A1,
SLC2A8, SMPD1, SNHG14, SNRPD3, SNTB2, SNU13, SNX6, SOCS1, SOX30, SPOUT1, SPTLC1, SRRT, ST3GAL2, SYNJ1, TAF5L, TAT, TATDN2, TK1, TMCO1, TMEM135, TMEM208, TMEM243, TNFSF14, TNNT3, TRA2B,
TRAF3, TRBV10-2, TRIM9, TXNRD1, UBE2L3, UBE3A, UBR7, UFM1, USP24, VPS45, WASHC3, WDR62, WWOX, YAF2, YKT6, YTHDC2, ZBTB1, ZBTB17, ZC2HC1C, ZDHHC6, ZFAND5, ZNF212, ZNF331, ZNF35, ZWINT
